# AA-20-DK54_0.1uM

Organism: Homo sapiens
Source: Harmonizome dataset NIBR DRUG-seq U2OS MoA Box Gene Expression Profiles
Set type: drug perturbation
Association: gene-drug perturbation associations by differential expression of gene following drug perturbation
Measurement: gene expression by RNA-seq

Dose=0.1uM, Verapamil, Dopamine D2 Antagonists;Calcium Channel Blockers;L-Type Calcium Channel Blockers targeting CACNA1C, CACNA1S (Novartis, 2520)

Increased expression (6):
- RPLP2 (ribosomal protein lateral stalk subunit P2)
- LGALS3BP (galectin 3 binding protein)
- ATOX1 (antioxidant 1 copper chaperone)
- THOC6 (THO complex subunit 6)
- MANBAL (mannosidase beta like)
- RPS9 (ribosomal protein S9)

Link: https://pubchem.ncbi.nlm.nih.gov/compound/2520
